Organism: Homo sapiens
Source: Harmonizome dataset LINCS L1000 CMAP Signatures of Differentially Expressed Genes for Small Molecules
Set type: small molecule perturbation
Association: gene-small molecule associations by differential expression of gene following small molecule perturbation
Measurement: gene expression by L1000 assay

Increased expression (86):
CHIC2, IGFBP2, TACSTD2, METRN, CCND2, MT1H, CHAC1, RGS1, CTSH, PPP1R15A, GNAS, MT1F, CEACAM5, NUPR1, APOLD1, WSB1, NR2F1, CTH, PCK2, SLC2A3, CEACAM6, RAPGEF5, MT1HL1, EPHA3, ADGRF5,
CD24, NCOA3, S100P, H1-0, GRB10, AARS1, 1060P11.3, NAMPT, MT1E, SIK1, JMJD1C, CLDN18, TARS1, EFS, DDIT3, MXRA5, IGKC, DDIT4, EIF5, IGL, ATF4, LY6D, IRF9, VEGFA, MXI1,
MT1X, CDKN1B, HMOX1, SLC7A11, CDH1, TIPARP, LUM, SLC2A10, AKR1B10, IFI27, GSTA4, FUT1, EIF4EBP1, MT1G, ATF3, PFKFB3, DNAJB9, HERPUD1, KCNK1, TFF1, LYZ, PCSK5, MSX1, CCNI, CPM,
MBNL2, SLC3A2, HBP1, ZNF451, GALC, HBB, COTL1, JARID2, PLAC8, ASNS, IFRD1

Decreased expression (65):
CTPS1, LYPD1, GYG1, PSMD2, HSPA8, BCL11A, WFDC2, DLK1, RRS1, NRCAM, RRP8, KRT23, IFRD2, CCNF, OXTR, DPYSL3, KCNMA1, LOC100505650, TMOD1, OSBPL3, RPL27A, TENT5A, FABP5, FOSL1, LAPTM4B,
C3, ADAMTS1, TFPI2, SACS, CX3CR1, SELENOP, CLU, CDC25A, GNG11, TRIM29, DAB2, CD52, TM4SF1, BCAT1, FHL1, PDGFC, MUC16, IL13RA2, GMPR, ABCC4, AQP3, CHCHD7, BTK, DHCR24, NNMT,
SLPI, PTGS1, CAV1, FAM30A, TUBB4B, CPE, H3-3B, FASTKD5, ACTG2, PIP, CD59, PRDX4, S100A2, CP, CLDN10

Gene list: BRD-K43620258_3,5-dichloro-2-hydroxy-N-(2-methoxy-5-phenylphenyl)benzenesulfonamide_AGS_6.0_h_80.0_um
